Organism: Homo sapiens
Source: Harmonizome dataset LINCS L1000 CMAP CRISPR Knockout Consensus Signatures
Set type: gene perturbation
Association: gene-gene associations by differential expression of gene A following perturbation of gene B
Measurement: gene expression by L1000 assay

Increased expression (249):
MAP7, GNAS, CASP10, SGK1, DNAJC12, IRS2, DCN, MAGEA3, TCN1, EPCAM, TACSTD2, DACH1, GRIA2, CCN2, ANXA1, IFI27, SLC39A8, NTRK2, PDGFRA, ABLIM1, LXN, LUM, CXCL8, S100P, CXCL1,
NEBL, AQP3, PELI1, AGTR1, HSPA1A, BASP1, SIK1, MMP7, TM9SF3, LIMCH1, TNFSF10, VNN1, ALDH1A1, PROM1, TIMM9, MYOF, HSPA2, GOLGA8H, LAMB1, CYTIP, RND3, QDPR, CLIC5, TSPAN8, PODXL,
GALNT7, ARHGEF3, MAN1C1, NFASC, SLPI, MXRA5, GABRP, CD163, FBLN5, NDNF, MGLL, PCSK1, ZC3H12A, PTGER4, PCDH9, GDF15, AZGP1, ANOS1, TAC1, CD55, PUF60, LTF, KRT7, EPB41L3, MAGEA12,
MTUS1, RGS5, PTPRN2, GALC, ESRP1, ALCAM, FNDC3B, APOD, HEY1, HSPH1, DOCK9, EGR2, SCGB2A1, ADD3, KLF5, CHD7, BAZ2B, GOLGA8A, INAVA, FAR2, FXYD5, HLA-DQA1, IL6, THBS2, TNFAIP3,
KLF4, FGF1, TCIM, IL1B, MS4A4A, WWC1, NR4A2, AKAP12, PLCB4, RGCC, GASK1B, CTSS, TMEM176B, RET, TFPI2, ADGRF5, PIP, GIMAP6, CHGB, FYB1, CXCL2, TPD52, AQP1, DYNLL1, SLC7A7,
CEACAM5, TFF1, FTH1, HSPA6, ABCG1, FRMD4B, AMIGO2, LSM5, MAP3K5, SFRP4, RAPGEF5, INHBA, ATF3, MSLN, TLR4, TENT5A, TRIM29, CCNA2, EDNRA, VWA8, MBL2, EGR1, RIPK2, TLE4, PRAME,
EHF, MVP, ZDHHC11, GPNMB, PLPP2, CXCL5, VIM, DEPTOR, C3, RTCA, BHLHE41, HMOX1, ELAPOR1, PLXNC1, PABPC4, ZNF331, NNMT, MRPS30, GAREM1, EGFL6, TRAF3IP2, ELF1, SCARB2, SAT1, GALNT3,
SMARCA2, GPX2, SNAI2, CAPN3, GREM1, PLEKHB1, FMO1, DKK1, ELF5, UCP2, GPM6A, TARS1, DAB2, HECA, IL20RA, SLC12A2, OSBPL10, MYRF, ADAM10, JMJD1C, CEACAM6, LGALS3BP, PBX3, BTG2, PLCL1,
SEMA4D, EIF6, IFI16, TDO2, SAMSN1, DYRK2, FBXL12, CLEC2B, CH25H, MYB, VLDLR, KAT6B, ABCA8, SLC2A10, GPRC5B, CD14, NRCAM, NID2, CDK17, RHOBTB3, H2BC5, CES3, RGS1, NR4A1, GRK5,
CXCL10, TSPAN1, FXYD3, ZBTB10, CYBA, CD93, PPFIBP2, BMP7, SORD, ERMP1, ARHGEF7, GSDMB, MLLT3, SELPLG, GNA14, ANXA3, ALOX5AP, TBC1D4, CHST15, STAT6, IQCK, INSR, IL13RA2, LAMC2

Decreased expression (250):
GAPDH, IGFBP5, CNN3, ENO2, HP, PTGER3, CD9, CHKB, CASP2, HMGB3, CRLF1, S100A2, CRIP2, MAMLD1, PPP1R3C, PKM, SLC6A8, SIRT3, DNMT3A, TPI1, AK4, HILPDA, ENO1, APOA2, APOA1,
RPA3, SPTSSA, CEBPA, IGFBP2, NUSAP1, MRPS16, S100A7, PRDX2, APOB, CST3, GSTT1, MYBL1, ACAT2, CCK, SLC16A1, PFKL, PPP3CB, DCXR, TRIB2, SPINK5, SYNGR3, CST7, PGK1, ASPM, SLURP1,
OLFM1, LGALS3, PLOD2, CADM1, APOBEC3G, SMYD2, LSM1, GLO1, APOC3, RANBP1, GNAO1, AHSG, AFP, EIF1AY, IMPA2, CLU, TM7SF2, CST6, DLGAP5, ASH2L, EPHB2, AMBP, RHCG, CAV1, PSMB3,
KRT13, KIF20A, ALB, HMMR, H1-0, IVL, FGG, NUDT11, COMP, RDH11, MDFIC, MEA1, RBM3, CD2, VKORC1, CCKBR, PPP1R1A, NUDT1, MMP9, KRT1, RACGAP1, TOMM22, MS4A1, SLC37A4, SELENOP,
LDOC1, VAMP5, RPS5, CENPX, CAV2, PSPH, CDSN, FXYD6, BEX1, DES, PGAM1, NDUFA6, TMSB15A, RAP2A, SUMO3, TMEM106C, RAB20, ANPEP, AP1S2, FXYD2, RARRES2, FGFR1, UBE2E3, WASF1, AURKA,
PRF1, EAPP, GUK1, CHMP6, SERPINC1, SSBP2, SERPINE2, PSMD10, GZMH, SERPINB9, CRCT1, SPRR1A, EPHA4, CYB5A, HPR, CENPF, HOPX, SRP9, NPTX1, RBX1, GSTA4, COXFA4L2, LTBP1, L1TD1, PANK3,
LY6D, FGFR3, EREG, STEAP1, GADD45G, KRT16, TMEM14B, OAZ1, PAFAH1B3, TSPAN6, RPL29, NQO2, EFEMP1, CDCA4, RTL8C, BCAT2, VWA1, UGT2A3, ALDOA, ACTL6A, GPC1, RNF5, RPL13A, PEX11A, CETN2,
SPRR1B, EPHX3, DNTT, GPX3, EXOSC4, ANO10, RRM2, PMEL, DTYMK, UNC119B, ACKR1, ZBED1, LSM2, NARF, NKG7, ARL6IP1, CRYL1, ITGAE, MAT2B, ATP2B4, SPRR2B, TIPRL, SKIC8, SDHAF3, KDM5D,
RPL10A, ACTA1, PDCD10, FBLN1, GET3, IDH2, PI3, CD8A, PIMREG, CRNN, CDCA3, GNLY, AKIP1, APOM, BIRC5, CAMK1, ALDH2, IARS2, ELN, EIF4A1, HPRT1, ITIH2, RHOB, SPC25, BTG3,
NRGN, UQCRC1, P4HA1, TMEM106B, JPT1, ADK, TMT1A, RAPSN, FHL1, RPL35A, EOLA2, FADS1, NDUFB7, SST, FLJ22184, EOLA1, CDKN3, LYPLA1, SCD, FAM162A, EGLN3, F2, TKTL1, TMEM38B, SKP1

Set: STAM2
signal transducing adaptor molecule (SH3 domain and ITAM motif) 2. The protein encoded by this gene is closely related to STAM, an adaptor protein involved in the downstream signaling of cytokine receptors, both of which contain a SH3 domain and the immunoreceptor tyrosine-based activation motif (ITAM). Similar to STAM, this protein acts downstream of JAK kinases, and is phosphorylated in response to cytokine stimulation. This protein and STAM thus are thought to exhibit compensatory effects on the signaling pathway downstream of JAK kinases upon cytokine stimulation. [provided by RefSeq, Jul 2008] (NCBI Entrez Gene Database, 10254)
Link: https://ncbi.nlm.nih.gov/gene/10254
